# PROKR1 knockdown 96h A375

Organism: Homo sapiens
Source: Enrichr library L1000 Kinase and GPCR Perturbations
Set type: genes differentially expressed after knockdown, knockout, mutation or overexpression of the named gene
Resource: https://clue.io/

Up-regulated or higher (300):
ACOT8, ACOX1, ACTL7A, ADAMTS13, AGAP2, AGFG2, AIMP2, AKAP8, ALPI, ASCL3, ATF5, ATF6, ATP1B2, ATP6V1C1, AURKAIP1, AURKC, BARX2, BBS9, BCL2L10, C10orf88, C22orf31, CA5A, CCDC70, CCDC9, CCIN,
CCT8L2, CDK16, CDK5R1, CEBPE, CEP164, CES1P1, CGREF1, CHRM4, CLCN1, CLTCL1, COLQ, COMMD4, CROCCP3, CRTAM, CSNK1A1, CSNK1G1, CT62, CYRIB, DAP3, DCAKD, DCLRE1B, DDX28, DGKZ, DISC1, DIXDC1,
DLGAP4, DNAH9, DNAJB2, DNM2, DOCK6, DTNB, DUX4L8, E2F2, EEF1AKMT2, EIF2S1, EIF3E, EIF4A1, ENOX2, ENTPD2, EPN2, EXOSC4, EXTL1, EXTL3, F10, FAM182A, FAM215A, FBXL15, FBXL18, FBXW10B, FEM1B,
FHIP2B, FLII, FMNL1, FOXD2, FOXO4, FUT7, GABRR2, GBF1, GCHFR, GJA3, GLB1L, GLCE, GPR137, GRM1, GRM3, GSS, H2AC4, HAP1, HCN2, HERC1, HGC6.3, HINFP, HLX, HNF4A, HOXA5,
HOXB8, HS6ST1, IBA57, IGKV1-5, IL1B, IL9R, INPP4B, INSL6, INTS1, INTS12, IRAK1, IRF5, ITIH1, ITPR2, IZUMO4, KATNBL1, KCND3, KCNIP1, KIF25-AS1, KIR2DL4, KLHL1, KLHL35, KLHL4, KMT2D, KRT3,
LAMC2, LIMK1, LMAN1, LOC100287590, LOC220077, LOC646934, LPIN1, MAN1B1, MAP2K7, MAPK13, MAPK7, MAPK8IP1, MED8, MEX3C, MKRN7P, MMP14, MRPL41, MSANTD2, MTF1, MUC13, MUM1, MYH15, MYO5C, NBR2, NCOR2,
NDST3, NECAP2, NENF, NEUROG3, NFRKB, NLGN3, NMRK1, NMUR1, NOL8, NR0B2, NRSN2, NT5M, NUDT7, NYX, OR2H2, OSBPL7, OTOF, OXLD1, P2RX2, P2RX3, PAPOLA, PARD6A, PAX1, PCDH12, PCDHA5,
PCDHGA11, PCNX2, PCYT1B, PDAP1, PDCD6, PDGFB, PDX1, PEX16, PHAF1, PIGL, PIK3C2A, PIK3IP1, PIPOX, PKD1, PLCB3, PLSCR1, POFUT1, POGLUT1, POGZ, PPARD, PPIE, PPIP5K1, PPP1R16B, PPP1R9A, PPP2R2B,
PRKAA2, PRKAR2A, PRM1, PRR5, PSG11, PTCD1, PXN, QTGAL, RAB15, RAB4B, RAB6A, RAB7A, RAB8B, RAG1, RAPGEF1, RASA3, RDH8, RGS12, RHBDF2, RMND5B, RO60, RPA4, RPAIN, RPL13, RPL14,
RPL23AP32, RPL23AP53, RPLP2, RTL8A, S1PR2, SART1, SDC2, SEPTIN4, SERPINA10, SETD3, SFRP1, SHH, SIGLEC7, SIGLEC8, SIK2, SIPA1L3, SIX5, SLC18A3, SLC1A6, SLC35C1, SOAT2, SOCS3, SOX9, SPATA2L, SPATA7,
SPIN1, SPINK4, SSBP1, STN1, SUOX, SUPT20H, SURF2, TBX2, TCAF1, TCEA2, TDG, TDRD12, TGIF2, THRA, TKFC, TMEM183A, TMEM212, TMEM47, TMEM74B, TONSL, TRAPPC13, TRIM23, TRMO, TRPV4, TSKS,
TSPO2, TSSK2, TTLL5, TYK2, ULK2, UROD, USE1, USP9X, VASP, VCX2, VNN2, VPS11, WASHC3, WDR45, WHR1, WIF1, WIPI2, ZBTB17, ZFC3H1, ZNF205-AS1, ZNF268, ZNF324B, ZNF329, ZNF428, ZNF79

Down-regulated or lower (300):
ABHD17B, ACADVL, ACP1, ACTR1B, ADAM19, ADAM2, ADAM20, ADAM29, ADAM30, ADAM7, ADAMTS12, ADAMTSL3, ADGRA2, ADGRE3, ADM, AGTR2, ALDOAP2, AP1G1, AR, ARFGAP2, ARFRP1, ARHGEF38, ASIC3, ASMT, ATOH1,
ATP8B3, ATXN10, AUNIP, AZGP1P1, BACE1, BCO1, BCOR, BTC, C11orf58, C2CD5, C5, CA5BP1, CACNA1C, CAPN1, CAPN9, CAT, CBX2, CCDC134, CCR8, CD4, CD40, CDH18, CDK2, CDT1, CEACAM8,
CENPM, CEP104, CEP97, CFAP298, CFDP1, CLEC16A, CLEC1B, CLSPN, CNGB3, COTL1, CREBL2, CTNNA2, CTNNA3, CTSL, CWH43, CYCS, CYP2A7, DCAF4, DDX3X, DENND6B, DEXI, DGCR11, DHX15, DKK3, DLEU1,
DSCC1, DST, EEF1E1, EHBP1L1, ELOA2, EML1, ENTPD5, ERMP1, EVPL, EXO1, EXPH5, FBXO5, FCN2, FERRY3, FETUB, FGF16, FGF7, FGFR2, FLOT1, FOXN1, FRMD4B, FSTL4, FTL, FZD2, FZD7,
GABRB2, GAS8-AS1, GDF15, GFM1, GHRH, GML, GMNN, GNA11, GNAT2, GNRHR, GPR18, GPR4, GPR52, GRHPR, GRM8, GUCA1A, HGSNAT, HMGN5, HOXC5, HOXD1, HROB, HSD11B2, HTR3B, HTR5A, IFNA10,
IFNA7, IGH, IKZF4, INHBE, INSL4, ITFG2, JMJD6, KANSL1L, KAT7, KCNA10, KCNC2, KCNJ3, KCNV2, KDM3B, KIAA0513, KIAA1654, KIF24, KIR3DX1, KLHL22, KLRK1, KRT35, KRT37, LAD1, LDAF1, LDAH,
LDHB, LILRA5, LIMD1, LINC03124, LPCAT3, LRRC15, LRTM1, MAGEC3, MAN1A2, MAP1B, MAP3K9, MAS1, MASP1, MAST1, MED17, MELTF, MR1, MRPL40, MTNR1B, MYO3A, N4BP2L2-IT2, NAA16, NAB1, NFE2L2, NGDN,
NHLH2, NIN, NIPSNAP1, NKX2-1, NOD1, NVL, ONECUT1, OR1E1, OR2C1, OR2H1, OR7C1, OR7C2, PAFAH2, PARD6B, PCK2, PDCD2, PDE6A, PECR, PGGT1B, PGRMC1, PHLPP2, PIGK, PLCD1, PLD1, PLIN3,
PLXNA2, POLR2J2, POLR2K, POLR3F, POU2F3, PPBPP2, PPP1R11, PRDM2, PRDM5, PRKCI, PRSS21, PSMC6, PSORS1C1, R3HCC1L, RAB30, RABIF, RAMP3, RBMY2FP, RERE, REST, RFPL3, RNASE2, RNFT1, RPA2, RPL13P5,
RPL37, RRH, RTN4, RUNX2, SARS2, SAYSD1, SBNO1, SCEL, SECTM1, SELENBP1, SEMA7A, SIKE1, SINHCAF, SIRPB1, SLC14A2, SLC16A6, SLC17A1, SLC22A2, SLC24A2, SLC30A4, SLC4A5, SLC6A5, SMAD5-AS1, SNX13, SORT1,
SOSTDC1, SP140L, SPTLC1, STAC, STAU2, STRN3, TACR3, TAPT1, TAS2R16, TAS2R7, TBC1D29P, TBXT, TCHH, TEF, TES, TEX2, TGFB1, TIMELESS, TKT, TMCO1, TMED5, TMEM109, TMEM41B, TMEM8B, TMPRSS11E,
TMX1, TNFRSF17, TNK1, TP53BP2, TRAPPC14, TRD, TREM2, TSPAN32, TTC22, UBA5, UBE2A, UBIAD1, ULK4, USP15, VPS28, WEE1, ZBTB33, ZIC4, ZKSCAN7, ZNF197, ZNF253, ZNF639, ZNF74, ZNF835, ZSCAN12
